# CPC017 MCF7 24H-angiogenesis inhibitor-10.0

Organism: Homo sapiens
Source: Enrichr library LINCS L1000 Chem Pert
Set type: genes differentially expressed after treatment with a drug or compound
Resource: https://clue.io/

Up-regulated or higher (27):
- ADCK2 (aarF domain containing kinase 2)
- ADH5 (alcohol dehydrogenase 5 (class III), chi polypeptide)
- ALDH7A1 (aldehyde dehydrogenase 7 family member A1)
- CAMK2B (calcium/calmodulin dependent protein kinase II beta)
- CBFA2T2 (CBFA2/RUNX1 partner transcriptional co-repressor 2)
- CR2 (complement C3d receptor 2)
- CYP2E1 (cytochrome P450 family 2 subfamily E member 1)
- FAIM (Fas apoptotic inhibitory molecule)
- FDFT1 (farnesyl-diphosphate farnesyltransferase 1)
- FZD9 (frizzled class receptor 9)
- GGCX (gamma-glutamyl carboxylase)
- GINS2 (GINS complex subunit 2)
- HTR3A (5-hydroxytryptamine receptor 3A)
- IGHM (immunoglobulin heavy constant mu)
- ITGAE (integrin subunit alpha E)
- LMO4 (LIM domain only 4)
- NR0B2 (nuclear receptor subfamily 0 group B member 2)
- PRAF2 (PRA1 domain family member 2)
- PTPRC (protein tyrosine phosphatase receptor type C)
- RAC2 (Rac family small GTPase 2)
- WDR7 (WD repeat domain 7)
- ZNF821 (zinc finger protein 821)
- ZNF83 (zinc finger protein 83)
- ZNF862 (zinc finger protein 862)
- ZNF91 (zinc finger protein 91)
- ZSCAN5A (zinc finger and SCAN domain containing 5A)
- ZSWIM1 (zinc finger SWIM-type containing 1)

Down-regulated or lower (8):
- CNOT4 (CCR4-NOT transcription complex subunit 4)
- B3GNT1
- TNFRSF11B (TNF receptor superfamily member 11b)
- NUSAP1 (nucleolar and spindle associated protein 1)
- ANO10 (anoctamin 10)
- FGFR3 (fibroblast growth factor receptor 3)
- ARG2 (arginase 2)
- NPR2 (natriuretic peptide receptor 2)
